# LJP008 HEPG2 24H-ABT-737-10

Organism: Homo sapiens
Source: Enrichr library LINCS L1000 Chem Pert
Set type: genes differentially expressed after treatment with a drug or compound
Resource: https://clue.io/

Up-regulated or higher (77):
ADGRG6, AKR1C1, AKR1C2, AKR1C3, ALCAM, ALDH1A1, APOD, BAX, BCAT1, CD55, CEACAM5, CEACAM6, CHST15, CPS1, CRABP1, CREB3L2, CST1, CST3, CTH, DDIT4, DEPTOR, DNAJC12, EIF4EBP1, F2RL1, FGG,
FKBP2, GALNT7, GATA6, GLRX, GPX2, HERPUD1, HHEX, HSP90B1, HYOU1, ITGAV, KCTD14, MANF, MAPKAPK3, MICAL2, MLPH, MT1F, MT1G, MT1HL1, MT1X, MTHFD2, MYDGF, NQO1, NUCB2, PCK2, PDGFA,
PDIA3, PDLIM5, PHGDH, RBM15B, REEP5, S100P, SERPINA1, SLC25A14, SLC35B1, SLC39A14, SLC7A11, SPDEF, SPTBN1, SQSTM1, TBC1D4, TESC, TFF3, TFPI, TGFBI, TGFBR2, TIMP1, TM4SF1, TMED9, TXNRD1, USP22,
XIST, YARS1

Down-regulated or lower (57):
- S100A4 (S100 calcium binding protein A4)
- MBNL2 (muscleblind like splicing regulator 2)
- CA12 (carbonic anhydrase 12)
- MAGEA6 (MAGE family member A6)
- SLC14A1 (solute carrier family 14 member 1 (Kidd blood group))
- ATMIN (ATM interactor)
- TFAP2A (transcription factor AP-2 alpha)
- SLC6A8 (solute carrier family 6 member 8)
- MAGEA3 (MAGE family member A3)
- HOXB6 (homeobox B6)
- MAB21L1 (mab-21 like 1)
- CHI3L1 (chitinase 3 like 1)
- ZNF185 (zinc finger protein 185 with LIM domain)
- RND3 (Rho family GTPase 3)
- SOCS2 (suppressor of cytokine signaling 2)
- ENPP2 (ectonucleotide pyrophosphatase/phosphodiesterase 2)
- TNC (tenascin C)
- DEFB1 (defensin beta 1)
- NR2F1 (nuclear receptor subfamily 2 group F member 1)
- GJA1 (gap junction protein alpha 1)
- LEPR (leptin receptor)
- WDR7 (WD repeat domain 7)
- SELENOP (selenoprotein P)
- KLF5 (KLF transcription factor 5)
- S100A2 (S100 calcium binding protein A2)
- ANK2 (ankyrin 2)
- ZEB2 (zinc finger E-box binding homeobox 2)
- PENK (proenkephalin)
- SHC1 (SHC adaptor protein 1)
- FGFR3 (fibroblast growth factor receptor 3)
- S100A8 (S100 calcium binding protein A8)
- CA1 (carbonic anhydrase 1)
- TCF4 (transcription factor 4)
- DCN (decorin)
- HBB (hemoglobin subunit beta)
- IGFBP2 (insulin like growth factor binding protein 2)
- TSPAN1 (tetraspanin 1)
- MPZL2 (myelin protein zero like 2)
- PRKACB (protein kinase cAMP-activated catalytic subunit beta)
- HOXB7 (homeobox B7)
- CRYAB (crystallin alpha B)
- BLCAP (BLCAP apoptosis inducing factor)
- TFRC (transferrin receptor)
- FDFT1 (farnesyl-diphosphate farnesyltransferase 1)
- ADIRF (adipogenesis regulatory factor)
- YWHAE (tyrosine 3-monooxygenase/tryptophan 5-monooxygenase activation protein epsilon)
- GATM (glycine amidinotransferase)
- HLA-DQB1 (major histocompatibility complex, class II, DQ beta 1)
- CSTA (cystatin A)
- IL13RA2 (interleukin 13 receptor subunit alpha 2)
- LYST (lysosomal trafficking regulator)
- PLA2G2A (phospholipase A2 group IIA)
- IGKC (immunoglobulin kappa constant)
- KRT13 (keratin 13)
- MELK (maternal embryonic leucine zipper kinase)
- RAI14 (retinoic acid induced 14)
- SCG2 (secretogranin II)
